# CRCGN013_HEPG2_24H:H12

Organism: Homo sapiens
Source: Harmonizome dataset Carcinogenome Chemical Perturbation Carcinogenicity Signatures
Set type: small molecule perturbation
Association: gene-small molecule perturbation associations by differential expression of gene following small molecule perturbation
Measurement: gene expression by L1000 assay

1-[2,2-dichloro-1-(4-ethylphenyl)ethyl]-4-ethylbenzene 1.27 um perturbation at 24 h in HEPG2 (Carcinogenome)

Increased expression (26):
- ALDOC (aldolase, fructose-bisphosphate C)
- E2F2 (E2F transcription factor 2)
- HLA-DMA (major histocompatibility complex, class II, DM alpha)
- CIAO3 (cytosolic iron-sulfur assembly component 3)
- ABCC5 (ATP binding cassette subfamily C member 5)
- INTS3 (integrator complex subunit 3)
- CASP2 (caspase 2)
- CCL2 (C-C motif chemokine ligand 2)
- HERC6 (HECT and RLD domain containing E3 ubiquitin protein ligase family member 6)
- STK10 (serine/threonine kinase 10)
- DYRK3 (dual specificity tyrosine phosphorylation regulated kinase 3)
- FZD7 (frizzled class receptor 7)
- EVL (Enah/Vasp-like)
- KCNK1 (potassium two pore domain channel subfamily K member 1)
- RRS1 (regulator of ribosome synthesis 1)
- DYNLT3 (dynein light chain Tctex-type 3)
- CLPX (caseinolytic mitochondrial matrix peptidase chaperone subunit X)
- MAP7 (microtubule associated protein 7)
- SSR3 (signal sequence receptor subunit 3)
- SLC47A1 (solute carrier family 47 member 1)
- ABHD10 (abhydrolase domain containing 10, depalmitoylase)
- GPATCH8 (G-patch domain containing 8)
- CHN1 (chimerin 1)
- HOXB7 (homeobox B7)
- DKK4 (dickkopf Wnt signaling pathway inhibitor 4)
- HLA-DRA (major histocompatibility complex, class II, DR alpha)

Decreased expression (16):
- DNM1L (dynamin 1L)
- PPP2R5E (protein phosphatase 2 regulatory subunit B'epsilon)
- VDAC1 (voltage dependent anion channel 1)
- DNAJA3 (DnaJ heat shock protein family (Hsp40) member A3)
- PCNA (proliferating cell nuclear antigen)
- COG2 (component of oligomeric golgi complex 2)
- MAPK13 (mitogen-activated protein kinase 13)
- EIF5 (eukaryotic translation initiation factor 5)
- GNAS (GNAS complex locus)
- TLCD3A (TLC domain containing 3A)
- TOR1A (torsin family 1 member A)
- CD58 (CD58 molecule)
- CRK (CRK proto-oncogene, adaptor protein)
- VAT1 (vesicle amine transport 1)
- CASP3 (caspase 3)
- FIS1 (fission, mitochondrial 1)
